Organism: Homo sapiens
Source: Harmonizome dataset Tahoe Therapeutics Tahoe 100M Perturbation Atlas
Set type: drug perturbation
Association: gene-drug perturbation associations by differential expression of gene following drug perturbation
Measurement: gene expression by RNA-seq

Increased expression (100):
VCL, LSAMP, AKAP12, NRG1, TLE4, FMN1, PTPRD, NALF1, MEIS2, ZSWIM6, EXT1, NFAT5, RNF213, PSD3, PLAT, LINGO2, SLIT2, BPTF, ASH1L, TCF7L2, MED13, FAM107B, NPAS2, BCAS3, PDE3A,
MCL1, GULP1, ANTXR1, TIMP3, PRKCA, PTPRK, TPM1, FNDC3A, VMP1, RIGI, PLPP1, SYT1, SP100, FRMD4A, EIF2AK2, HSP90AB1, LPP, PTPRM, ITPRID2, STAT3, ACTG1, KLHL13, MYCN, LPIN1, ST6GALNAC3,
SOS1, STAT1, SIK2, ENO1, MRTFA, CTNND1, AHR, TPM4, PRKAR1A, THSD4, GREM2, RAD51B, MYO1E, MSI2, LRFN5, PITPNC1, MAN1A1, GAPDH, AKAP9, STK38L, IGF2BP2, KLF7, LRBA, NBEA, TAS2R14,
CTNNB1, GLCCI1, FERMT2, MBTD1, PTPRE, LGR5, CANX, ATRX, CUX1, PDE8A, FNBP1, DNAJA1, PDZRN3, RAB1A, AUTS2, DNM3, CDH10, ARID1B, PARP14, CACNA2D1, TRIO, FAM13B, MBD5, ANKS1A, SMYD3

Decreased expression (100):
DDX1, NAMPT, NUCKS1, SCD, NUP58, CD36, GPBP1, FAM13A, DTNA, TAF1D, KMT2E, KDM3A, WDR45B, OGA, FKBP10, RPL27, TPT1, HIF1A, NME2, PCDH9, FAM162A, SLC25A36, TAF15, RPS24, PTK2,
IPO7, RPL38, HSPA5, NDUFV2, QKI, NDRG1, TUBB, RBPJ, MEF2A, SEPTIN2, RLF, UBA52, MAP3K2, RAD21, FTL, KMT2A, XPO1, VAPA, SPARC, TOMM20, RPS11, EGLN1, UQCRB, RPL35A, ELF2,
CAPN2, PSMD3, GARS1, UBE2R2, NKTR, GNA13, SRPK2, SEC23A, MMP12, G2E3, CDH2, PPME1, RIOK3, RBM39, RPLP2, SLC7A1, HELZ, KMT2C, PPP1CB, HMGB1, ZNF148, TRAM1, MIS18BP1, UBR5, ZCCHC8,
OTUD7B, PPP2R2A, PRRC2B, TENT4A, URB1, RNF145, YAP1, DHX9, EYA1, MDM2, RPL31, TOP2A, RPS5, RPS3, OLA1, CASC3, DENND4C, PFKFB4, IER3IP1, C1orf21, CSE1L, USP3, SMC4, SRSF7, IPO5

Gene list: MK-8353_CHP-212
MK-8353 perturbation in CHP-212 cell line (Tahoe Therapeutics)
